# JMJD2B (DataSet_03_138)

Organism: Homo sapiens
Source: KnockTF
Method: differential expression after knockdown or knockout of a transcription factor or cofactor; direction is not given

Most changed genes, in the source's order (500):
DEPDC1 HTR2B SPAG5 H2AC6 PPEF1 OAS1 TRIP13 LPGAT1 MT2A GEM ARHGAP19 LDHA ANO5 LGALSL MELK NCAPH EIF5A2 SDC1 GMNN CDC20 H2BC21 PSRC1 ZNF114 CENPA UHRF1
CRYGD NME4 SLC25A43 CDCA3 RACGAP1 PRPS2 POPDC3 TMTC3 BRCA2 FADS1 ZNF610 RRM2 DDIAS CDC25A BIRC5 NEIL3 ERGIC2 HMMR CHST15 TK1 FAM30A LOC644538 MT1X SLC16A10 CDC45
CEP55 MICAL2 ATP6V1G2 C14orf39 PLK1 SLC35D3 CNTN4 HS3ST2 ESPL1 FGF20 H1-3 TIMCC GABRA1 SNAI2 CKAP2L LCP1 GPC6 POLD2 H2BC8 H3C10 CCDC167 CPNE2 GINS1 PCSK1 ITGA6
TYMS EOGT PDZD11 RBPMS2 NUP43 TEX19 CRISPLD1 TUBB6 VCAN CDKN3 RD3 PLA2G12A AS3MT POLE2 KIF4A ZNF558 TMEM98 DONSON SYNJ2BP ERCC6L UAP1 SPA17 ABLIM1 MAOA CYTL1
SKA3 ST6GALNAC3 MIR7-3HG TCF19 GK FOXM1 E2F8 KIF20A BLM S1PR3 MCM10 CCDC3 LRP8 PLP2 PABPC4L H2AC25 EGLN3 L3HYPDH BBS2 DCP1A CSRP2 ARHGEF39 SLITRK5 NEK2 SOAT1
MORC4 RRAGB KIF15 YPEL5 LURAP1L DUSP6 PMP22 P2RY6 VLDLR C6 EPB41L4A-AS1 CABLES2 UCK2 ACAT2 SUV39H2 PIERCE2 CDC6 PTGFRN GAS2L3 ATAD2 SST ZWINT MANEA LINC00526 TMTC1
PRADC1 KIF2C PCGF5 LUM AP1S2 CDCA8 ANKRD12 EID2B POPDC2 WDHD1 CENPM PDLIM3 NQO1 EMP2 CCNG2 PKMYT1 SLC35F1 ERI1 BCL2L12 ANGPTL2 CDR2 MCM5 TXNIP SKP2 LOC645676
ZBTB8A GNPNAT1 SCN5A ISG15 ZNF630 ADPRM ZNF367 TRAM1L1 NCAPD2 DDX39A KIF18B LOC728819 EXO1 USP54 POP5 SELENOT TMEM120A RUNDC3A CCNA2 SLC41A3 CENPU SPC25 HMBS CSRP1 TUBG1
LIG1 SESN2 GPR19 PNRC1 IGFBP4 ANKRA2 UAP1L1 ZMAT3 PALD1 BAALC FERMT2 PARP1 CMC4 ASCL1 EPHX2 SYNE3 VASN TET1 MRPL36 SIMC1 DHCR24 HGF ZNF581 HAUS7 ATP11C
SLC39A10 H2BC4 SH3BGRL3 TROAP GFPT1 GALM BORA CMPK2 KNL1 ICAM3 GPM6B AURKB RAB27A GALNT7 ARID3A STC1 POLD1 CPEB1 SLC18B1 TDRD1 FAT4 NTAN1 PLXDC2 KNSTRN ING4
OSBPL6 HJURP EXTL2 CCNB1 TAGLN2 ATG12 CDCA7L HEBP1 PIF1 LRP11 SLC35A3 TOX2 DHFR TACC3 RPL22L1 MDC1 COTL1 KDM7A PRC1 SHCBP1 KDM4B CASP7 PHKB DANCR PHLDA1
KIF11 ITGB3BP CHAC2 CENPE TMEM243 MID1 ZSCAN16 PLK4 CENPW PKD2 SLC30A1 MIS18A TDRD7 RPL39L SPATA7 MFN1 FIRRM LRRC34 RAC3 MYBL1 H3C6 CLMP NRTN PCBP1 ANLN
ADCY3 ZNF717 HSPA2 PPP1R21 ADCYAP1 LMBR1L ZNF580 KIF14 DUSP8 CCDC136 BRI3BP PEX11B ENTPD4 ASB13 GOT1 AFAP1L1 ARL4C CDKAL1 IL17D ODAM ST20-AS1 NAGA IQCB1 NME5 RPS6KA2
MMAB PBK CEP152 ANKMY2 ARL9 SF3A3 RFPL3S FAM111B AKTIP LAMP5 MIR21 ZNF334 SACK1D PCDHAC2 TSPYL4 SLC27A3 SCLT1 ILF2 TPRG1L FBN1 CBLN1 MKI67 HINT2 CDC37L1 RFC2
HK1 MBOAT2 MICAL1 TAF9B PALM3 NEURL1B PMAIP1 CNTNAP2 NPTX2 SLC25A39 TRIM52 MGARP ZNF654 PHF19 SEMA3C PPCS PPP2R2B INSIG1 MAPK6 RRM2B ABCD2 TMEM179B MRPL24 SCML1 NIF3L1
BTN3A2 PGBD5 CENPV NAT14 YOD1 EMC10 DDX25 CCPG1 SLC51B MPP1 PFKM ABRACL TDRP BCAT1 C4orf46 CDCA2 RAB11FIP1 RANGRF SCG5 CPNE3 THOC6 FEN1 NEU1 HIP1 TMEM218
DDI2 OAS3 PI15 KCNIP4 FANCG LIN7B KBTBD8 SAPCD2 ARL6IP6 ASPM LYPLA1 DLGAP5 SRI SRRD ASL RAP1B VAT1 CTHRC1 DCX DNMT1 SDF2L1 PARM1 SOX11 FANCI EPDR1
TUBGCP3 CHEK2 BUB1B POLR2C CIRSR JAKMIP1 SUSD1 PARP12 ARMC1 HMOX1 TMPO STX12 PCMTD1 EIF2S2 BTG2 JAZF1 FKTN ATP13A3 COX16 GSR SGO2 TBC1D31 INSM1 CCDC102A OSCP1
C12orf76 SPOCK1 TMEM214 PGM1 GINS3 RAB31 FTSJ1 MRNIP RFC5 DPYSL5 TMEM147 MCM6 IFT38 KIF22 PPP1CB ACVR1 CLK1 SULF2 EML1 MBNL3 GK3 ADGRA2 CDCA5 ENC1 SLC39A11
GNB4 HOMER1 BATF3 LOXL1 HSD17B7 SLCO4A1 HMGCS1 MAN1B1 QKI ZNF571 DTL OGFRL1 ADGRG2 SLC41A1 PPIL4 LTBP1 PEX1 FLRT3 CYP7B1 UBE2QL1 STX1A RSRP1 GNG3 ATAD5 MICU3
